polymyxin b sulfate escherichia coli gpl3154 gse31140 chdir
Homo sapiens, Enrichr library Drug Perturbations from GEO 2014

Study: GSE31140
Set type: genes differentially expressed after treatment with a drug or compound
Resource: http://www.ncbi.nlm.nih.gov/geo/

Up-regulated or higher (2029):
MINC, YHDG, YDFH, YICC, C4288, DSBB, YDJQ, GLUL, HISS, YEAK, MUTS, GLPX, YBIP, YHDN, METQ, YCFL, ZFP1, YHAO, YQIC, WBBK, PLDA, PCKA, MLTB, GATR, YHIQ,
YBIB, LSPA, YIJP, YBGL, YGCB, YBDL, YCIH, Z3508, LIGA, HPT, ECS5495, PHOR, MFD, PROY, CRPPA, YHBL, C0018, C3917, ECNA, PURU, SPRT, YFEA, C2484, PAAD, PROA,
YAIA, SECD, CARA, YNEF, C3759, RBSB, NUOL, MSBB, RPLM, EXUT, YEIP, GLF, PBPG, YBHK, ARAJ, RNT, YCDI, NUSG, YODC, XSEA, YACL, BLR, NUOG, YHIR, C1439,
DNAC, DINI, BETB, CBPA, YAAU, QUEF, UVRD, NUOH, HSLV, NRDB, DSBC, YDBC, YCDZ, NAPA, YTFL, TYRR, YEBA, ECS2526, YEBK, MACA, ESSD, YFEH, FUSA, ECS5364, ARGT,
YEAS, YJFF, Z1878, YEGX, YEGB, Z1687, CDD, TOLQ, DACA, YIHD, YHFA, C0754, DKGB, YDHF, YDAO, MORF4, GPPA, RLML, C3427, HISD, CYDD, C0670, YABP, PRIA, UPP,
ICC, RPOA, ARGG, DHRS4, C5398, DEOD, YGED, MLTA, AROH, MREC, GIDB, YEDI, LIPB, SECB, YEIB, RPOZ, SUCB, ACKA, YJEQ, YEAL, YHDT, YNFM, YCFX, C2059, IVBL,
CXCL1, Z6042, YDCA, SPOU, ECS5549, ACCA, YEIG, YOJL, FDOG, YJGX, YBJL, ISPG, Z1914, INFB, PFS, YJIV, YHCG, LLDD, ARTI, YRFF, RNA, ANOS1, DAPB, TYRP1, YIEP,
YMCD, YABB, YCJD, PABB, MLTE, FURIN, YGDL, CYOD, YACC, AMPG, MVIM, YFBV, MOEB, YADT, CXCL9, INSA, MGLC, YIBP, RFBX, AGAI, GMHA, FTSL, SBCC, ENTE, LDHA,
YIGC, FLGM, POTD, YRBK, NTRK1, UVRC, FADL, ARTP, SPEA, YCGN, YDCS, YIIX, GZMB, HISQ, PHGDH, C4771, SAPF, DJLA, SURE, SPAG9, C1089, FTSA, MANY, DNAN, FRUK,
MOGA, HOKB, PDXH, TRUA, UVRA, RPLW, DICA, NEI, YCDB, RPLD, RPLQ, LPXA, Z4357, FRDB, YCCT, MIND, HFQ, MQSR, YIBQ, NDK, HEMH, YAII, SDHD, C11orf98, EMRD,
YJAG, YEIE, YDCO, FBP1, YIHE, YCBW, MARB, MTLR, C0288, ACNB, BOLA, YPDB, YEJK, YNEJ, YGAV, AGAR, YFBT, PHEP, TRKH, KSGA, YHHL, ATPA, YFHG, GCVR, RELB,
TUS, C1514, YBGE, RBSC, AROF, TATE, C1158, FTSX, NADC, MUKB, CSPG, C2839, C1111, GLTX, YFHQ, RECR, VSR, REXO1L1P, C3749, GLOA, DCM, PPK, YBJK, YQFB, FTSW,
YBAX, ZIPA, YGFY, RPOD, YEBS, RYEB, CYP19A1, UVRY, C2531, PFKB, SSRA, FFH, ECS1418, GLIS3, GLMU, YCAQ, CSTA, INTB, MOAE, MNMA, CORA, YFCA, YHBE, YHBG, LPDA,
YCFS, GLMY, FRDC, GLTP, PNCB, C0799, GLRX5, YEDD, TMK, ATPH, FABA, RNF2, PDXY, NRFE, DEDD, YNBD, FOLB, YEAN, YGFB, DNAA, HISF, YDGA, HFLB, RARD, YGGB,
C2705, SFA, CHPR, SGBE, RPSB, PARC, SPPA, ACCC, DJLB, YBJN, SPED, YCDW, YECF, PUTP, YNFC, GYRB, PPP4C, NUOB, HEMN, YEED, YJHU, YJJG, YEJG, YBAB, C4938,
ECNB, RAD51, GST, EVGA, YZGL, FEAB, PGSA, YNAF, C2481, DNAT, C1602, RPSQ, DACB, YQCC, GNTR, C3734, SERPINA2, ZNTB, YAIB, MDOH, PQIA, EDA, Z3917, MAZG, YGGU,
COBS, HEPA, GNAS, YGGV, YCGY, YBGK, RPSI, WECF, SLC19A2, LDCC, YFBR, YBHA, VACJ, TREH, YCFD, SOLA, YIGI, ITLN1, DAPE, NAGB, PHOP, UCPA, SBCB, GLMZ, GLNQ,
DNAX, RFAI, YAFJ, YEDR, YECT, GLPF, ENTF, YEAP, FOCA_2, CUTA, HSDM, Z5883, NTPA, YEAV, YDIA, TFF, YBEA, COAD, ABCC1, ENTD, CDSA, C2114, KDUI, MCRB, YCAJ,
PDHR, RFAJ, YCGJ, YDIY, ARGR, ECS1544, NFO, YCHM, FHUE, YJBJ, GLTL, PROS1, Z1773, Z2227, HSDS, YTFN, YBEF, NEMA, PLSC, C1155, RIMJ, C3234, XERD, FOLE, MURE,
RPH, C0120, HEML, FLII, YBEM, YEGW, KDSA, YAEH, HOFB, YCJN, RELA, PHNM, YNFI, FLGF, REP, Z0309, Z1519, LGT, RIT1, CRR, YEJH, YMBA, YNAJ, IDNK, BCR,
NLPC, C3170, HEMC, NTH, GLTA, NUOM, YFDK, YGCM, YAFK, NHAB, PCNB, THAS, ZNTR, IHFB, YDJA, YBAV, TSF, YGHJ, YECN, FTSQ, YBEW, YHGI, OSMC, Z2749, C3381,
YFGJ, YHCK, TUF, YFED, C1914, YFIO, NAGZ, YDCF, YADB, ROB, NUON, C2020, GRXC, YHFK, GSHB, YEHT, SSUC, YDHC, RPMB, BRNQ, RFFH, ISRB, YHBN, RRMA, YEEF,
PAFAH1B1, GDHA, TATA, AROL, YEBO, YACF, COPA, CNDP2, C4645, C3379, Z4322, RPLV, MENF, RDGC, RIBH, FOLX, RECQ, GPMB, KGTP, YDC, C0929, GLNH, DSBA, FTSZ, YBGS,
YJAE, TFAS, YECA, RPMH, MUTL, YEBZ, PDXJ, MALI, OGT, CYOE, YHJQ, C1659, YCIA, TREB, RECF, F8, TOLR, YBEB, ZNUA, YIBN, PHNK, PHPB, YCCK, YEDW, C4780,
FOLP, RIBD, YEIQ, YCAD, YDJN, MOEA, ATOC, C2992, YIIU, GCAT, YOJI, FUMA, LIN9, MED17, CHPA, FDNG, YMIA, ATPG, OBGE, OPPA, YDHD, OGRK, FABH, AMPC, YCIT,
YEHH, YEBN, HOLA, C2241, C2831, ECS5464, FOLD, ECS1962, YEBG, ECS5391, MRCA, LYSS, YPEA, YGGT, C2543, YCBX, MLC1, YGDE, C2206, DNAQ, ACCD, AMIA, MNME, YNFD, Z5091,
YDJB, YNIC, C2388, YAHB, OPPD, NDE1, YFHA, PRPF40A, KDTA, TIG, PTH, YJGA, WECG, YBJR, YGER, YEAB, INSJ, HEMK1, TOPB, YOHJ, LRP, C2215, YDHT, RFAG, PDXA,
CYBB, CYBC, MDOC, YEFM, AROC, YDCL, YCJO, YRDD, FXN, SLC26A3, YHEM, C4435, RFC, OMPC, TALB, DPIA, YJEP, DLD, SSPB, BETA, DEDA, YDEN, SMTA, GLMM, C1451,
GYRA, YEAY, RPSS, YCIX, GALK1, YCFM, NARG, PURM, C1657, RPLO, TRUB, YFAE, ISPH, ARAH, Z1218, YJFH, RND, RFAY, YNJH, YEIU, FDHE, YHIN, PRMA, DFP, RLUD,
BEX3, SDAB, YBAQ, YMFA, Z6039, FLIY, YCCA, RPME, MUTT, YBEX, FABI, Z2348, HISM, YGAP, MRR, NADR, YCHH, YAIM, YECP, FLIO, RFFT, TRXA, C2984, LEPB, PURE,
YDDM, RPMG, GLPD, GAPC, ARTQ, ISPF, YEBQ, NUOF, PTSO, YMGE, PAPD_2, PURR, YDJR, Z3322, PYRG, ASPS, YGGL, RPSK, C3172, C3819, PSPG, YDGJ, YDDG, RFBA, RFAP,
YCAO, ZWF, RLUC, RBM14, YQJH, YFCF, RHOL, RNK, NUOJ, GND, YOAH, UBIC, YLAC, YCHN, PHRB, INTD, YFFS, YIGP, LLDR, B3GALNT1, INSL, YQJI, SMRB, YFEZ, YDGF,
RDLC, YGHQ, ELAA, CFA, NUPC, C1513, RPSR, PPRC1, YMJA, YJER, RNE, RPST, Z1550, CSPI, FKPA, C3139, YHEO, YHER, Z1777, C2251, HEME, YIAD, KITLG, GATZ, YCFH,
FDOH, RLPA, PAGP, PNTB, Z1924, YLAD, RPMA, BAX, ADK, SLYX, YCEG, YDGH, Z4360, PHEM, RUVB, YCAN, YJBB, OMPT, PHOB, PAAX, HTR1D, CAVIN4, YGAG, PEPD, LOLA,
YDAA, XERC, THRS, YAGY, RPIA, YGHD, FRZB, FARSA, PGM, MUTH, C1001, CSRC, GLTD, LOLB, RPSO, FTSB, PPIB, PPSA, NUOI, SSRS, YCFQ, BAER, YOJH, YBBN, MANX,
C2160, RIT2, IMP, YQAE, Z2242, IDNR, C4499, CYSZ, C1010, SPEE, SERPINA1, ECS4964, YBHT, CYDC, C0497, FEPA, SUN, COBU, KCNMA1, RPS6KA3, C2814, GSK, PRFB, PYKF, YJGF,
SODB, SDAA, YMGD, YQFA, FNR, CVPA, FOLA, WBBJ, MURA, C1605, YCEK, GLPA, CHEA, MPPA, PHOQ, WECB, DCTA, Z3262, YNFB, PQQL, RDLB, YFHL, YDFK, TORA, THIK,
ATPF, YLCG, WZXE, YEDO, YIBL, GRXB, PHEA, ENTC, PPIC, YHJJ, SAPC, YEGL, YQIB, YEDS, RECO, RPSJ, YFCL, YDID, YJGB, UBIX, PGPB, PTSP, Z2795, ASNC, GALE,
FECE, YHAV, YHAM, C1465, FLHB, HSCB, MRAW, C2891, ALR, YJIM, GLYS, YEEN, GALU, YCHG, METK, C1618, NUOC, Z1370, YHJS, ENO, MUKF, YNBB, GALF, CUTC, YEJM,
RUVA, PURA, LPXB, CVRA, Z1026, DAMX, SLMA, YBIN, PYRH, C0435, RELE, RACR, YCCV, TRPS, ATP5F1E, RIMO, GLPQ, ECS2983, RPSU, YRBG, C2023, BTUD, FECA, KATE, PRFC,
RFAD, OPPC, RNC, PHNA, UDHA, TDK, YABO, YJFP, ZNUB, YCJC, YQCB, YHJC, C3306, YCEE, POXB, YCED, YIBD, Z1352, C4113, YGFE, GCVB, YJEK, SHIA, YFHJ, RPLF,
FRUB, YHFG, HEMX, RIMM, YQIA, GLPR, C1040, PROQ, YPFJ, YGAZ, C1141, Z1245, MREB, YDHL, ECS1983, YCGF, CYOA, RPSD, C2021, OMPA, YQJD, MEPA, DNAG, C2835, PAAY,
YBJQ, MCRC, GLPK, UBIB, C3800, EXBD, UBIH, COAE, CSPD, MURI, YIAF, YCIC, HNS, SSPA, ILES, YAJB, MURG, DGKA, RFAF, YPJD, GALM, IADA, CASD, PDHX, CREA,
TMEM121, YCHF, YGFX, PANC, YMDC, YHHM, MIOC, TPO, C4078, YBFF, HUPB, YGGD, YAEB, BETI, YCJG, FABB, RFBD, MANZ, YJGJ, Z3101, YOEB, YBDH, YQGB, PYRB, RPLP,
YFIC, YDHM, XNI, MUTY, YBJG, Z2708, PFLA, PDXB, DSRB, CCRB, C0797, MENB, THRC, YCIS, YAEJ, HTRB, IHFA, NAGD, GMDS, POLA1, YJET, YJAA, RBSD, HEMF, YIIM,
WBBL, FTSE, YEBF, YOBF, YFCE, RFBC, YDIU, GNSA, UBIA, NUSB, NPTX2, SFCA, TRMD, C3182, SEC14L2, SDHA, TYRA, THIS, PEPB, ECS4955, YMCA, YDHQ, ARTJ, YDCH, YQEF,
C3988, LOLD, INSK, LYPLA2P1, MLTD, CUSX, RHO, DEOA, YEGE, YCDO, LLDP, DINF, ISPB, METG, YCFP, UVRB, UBIE, AROG, GUAA, RSMD, SPEB, TOLB, YGCF, Z3912, YHJV,
RRFC, STPA, YEDQ, URAA, PERM, YFGB, RNPA, YEBU, YCIL, ALDOA, RIMI, Z3401, AMIB, FECC, PROW, LRHA, MOAC, YDJE, YGIC, YHDP, YCDY, CSPA, RPLN, MSRA, OPN1SW,
YDFG, YIGZ, GLNE, ISCA, YEEW, YIIE, CUEO, FEPG, WZZE, C3957, YCBG, YECM, FDX1, ECS5556, TRIM54, YBCS, YCCW, UUP, PYRF, MTGA, YEAZ, DAPF, AROK, C1138, EBP,
YHHK, C1461, FLHD, Z3024, PAL, ENAH, PLSX, C0500, RTN, RECX, RCSF, YAJD, YBIU, TALA, YFCZ, UTP25, RPOB, YIDB, DSDA, BGLX, MIR9-2HG, YHBM, YGJT, YFHO, YFBB,
BIOA, BTUB, YQGE, NADD, NRDA, ACEF, C1628, Z0879, FECI, YCDX, PABC, SDIA, PARE, YFIB, LACZ, C1041, YIGN, BTUE, YCBR, FMT, DEAD, SLYA, RPLS, YFIM, C3055,
UGD, GIDA, GLNP, YNFN, YFIQ, PTDSS1, MDOD, SUHB, YOJN, SIEB, APHA, HRPA, ECS5496, MRPL36, YBIF, YBJX, PARPBP, Z0431, YDIR, YFDY, ZNUC, YGJN, YCIQ, SODC, C1617,
RFBB, SDHB, GTRS, RPSC, YFIP, CYSG, ACEK, GUAB, XTHA, CXCL13, FABF, Z0284, DDL, YJBG, YNFA, AVTA, YQAB, HTRC, YEHU, PURP, GTRB, YEBC, SERS, C4168, YQJB,
FECR, MALT, FIMI, DADA, C4010, YICG, NAGE, Z2301, ASPC, POTA, CILK1, MTLD, YGGW, FHLA, C2375, HEMD, PROV, TYRB, YAIN, WECD, RRMJ, RFAC, YGDP, PPA, YBHC,
TKTB, UIDR, NRDH, YCHP, NAGA, PRFA, YDHO, C2885, MCAT, YACK, PSPA, C3595, MOBB, YCFR, RNFD, SLPA, YEBY, ELFC, METJ, PQIB, HIPA, YQAA, Z2225, SSEA, YCGT,
NARU, YJJA, GLCB, LNT, RPLL, MAF, YEAT, YDIE, YEGH, YCGC, INSN, RIHA, C4743, NUSA, MINE, ILVI, C3925, MLTC, YRBF, POTI, SFMF, PEPP, HYFB, NUOA, GLNL,
YRAM, YAJG, ECS5432, ADHE, YHAL, C2528, HOLB, Z1843, CSPH, RRLC, YEDE, TDH, YCHK, YIHI, C0550, YHAJ, RPLU, VACB, SEPHS1, YJFY, FLIZ, YHES, FLIQ, TEHA, YEEE,
YEEX, YRDC, YAJO, YBED, LPXD, YJBN, YJEE, RFFG, C2236, YGDK, RPSM, YIHX, C4275, YADF, YDEH, YFGA, BIRA, ATPB, YBIX, YBHQ, MOAA, RHLE, UDK, FTSK, Z2042,
KDPB, SOHB, CMR, LPP, YECI, YBAA, FADD, YFGL, ACAT1, ERAL1, CHGA, YIAN, MOAD, YGIB, RPLA, YBIR, ANSA, C0955, YEGD, SUCD, YJDH, YOHI, YEAC, CELC, C2129,
LYSP, CPXR, YHJR, YHBC, EUTC, THYA, YEBT, YGDD, C5055, C1312, C3545, ENGA, LOLE, HISJ, PNP, FLIE, LHR, YJBR, YJAH, GCVA, ARGD, CYAA, RYBA, NRDG, NARX,
CELA, ARTM, POTC, RUVC, C2931, YHIU, YFJD, CHBF, BETT, GPHN, SUCA, UHPA, HSLJ, WBBI, FFS, FDOI, YCEH, TREC, DUT, UBIG, C4069, SGRS, YGGX, YOEA, YQGF,
KDSB, YAJK, YCAR, YBDJ, NARK, YOAC, CYCA, COL8A2, C0864, C1464, YHHP, YFGM, PURK, LIVK, MODB, YDGI, FLK, FRR, YEHS, MNMC, PSRD, SMPB, WAAU, ACP3, WECE,
RLMD, C1453, YNJF, YCGH, TILS, YBEY, YQFE, PTA, SAPD, C3233, YFCH, ATPC, DAM, YBDG, ASPA, HUPA, EBGR, POTB, CIRA, YEAF, YCFF, YCGX, RCSC, CRP, DXS,
YCGE, FLDA, NHAA, SAPA, LOMR, MODE, LPLA, YIFK, YQEG, GLPG, YCFC, CSRA, YAED, RHLB, YGCN, YAEQ, TPIA, TGT, PTSN, SECY, C0897, RPSA, PANB, YBCM, CYSB,
PANF, TPPB, RPLT, MENC, YDCP, CSPC, MDOB, ENGB, Z0274, C3818, YAJC, MNGR, SUCC, RIBF, GLPB, THID, C4508, YCHJ, Z5177, FKLB, PCM, GLPE, YCIM, YHHU, OMPW,
C5166, FTN, RUMA, YOHL, GUAC, YBAL, YEEA, AROE, Z2221M, RPSE, AMN, FTSI, Z2281, YFEC, PNTA, C3146, ADA, YIDC, ACE, GTRA, LARS1, YDGK, C1908, NHAR, Z5687,
SSEB, LDRD, YEII, HISP, C0503, YCCF, YHEN, C0823, C5455, DEOR, OGG1, HNR, RPLY, THRL, RBFA, OPPB, MRED, ECS4960, C4786, TONB, YGIA, TRXB, LEPA, GLNA, AROB,
YCCS, YJBD, ACHE, C3248, PPNK, YBCJ, YIGU, MAN2C1, PTRB, YDGQ, YDAW, C1802, CYOC, PAND1, PDSS1, YFFB, YOAB, YLEA, YEEY, MGLA, YDGE, FLIC, YIGB, YDGT, TOLC,
RFAQ, MUKE, YEJL, C1094, RYFA, YCII, HOLD, GREA, OMPF, RFAH, YJBK, HTPX, LPXK, RNPB, C2837, DNAE, C2019, SSB, GLYQ, ATPD, RNB, C0651, APPC, CSPF, RPON,
YBAU, YIGL, CLPP, PTSG, SERC, YEAJ, GPT, YJJY, RPMF, MSCL, YNEI, OMRA, YRBE, FTSY, USG, QUEA, CREB1, C3307, YRAN, YAJR, C2046, YJEA, SGSM3, APOB, CYDA,
YDDE, MOAB, YNIB, YPDA, MAEB, MTR, CSGF, SECE, PFKM, YCIU, YBFE, DKSA, HEMY, YLBB, C5137, MURB, TEHB, YJAB, LSM7, YJGP, YHBS, Z0707, YFGI, TRMB, COBB,
SUFI, FEOA, YCIO, YBFM, YNEH, TOLA, ARCB, PDXK, YCEA, OPPF, SMS, YBGF, RDLA, SDAC, YCBL, MVIN, YBCN, MURD, MRAY, RPMI, TSX, GALT, C3514, RPSF, ECS5426,
YECO, GLNB, ALDH7A1, NUOK, YBIT, YBEJ, YFIH, C4481, YNEG, FLHC, C3369, TRIM25, C1106, YDAL, DNAB, GUK1, USHA, Z4398, YDHE, CYSM, C3596, FRUR, THEMIS, ADD, PROB,
ILVL, LINC01554, YCFU, FECB, YDGC, YAES, MODC, TRPR, YCIN, YFCM, EMRA, YFIF, GSPL, ISPZ, YBBI, CSPE, FEPC, DDX18, CYSS, YMFE, PMRD, YDBH, YBBF, C2909, YCEB,
RPLB, CUTF, YCGL, RFAL, NUOE, UBIF, YBIV, YFID, HSCA, YHHQ, PEPQ, EXBB, PYRC, YGGJ, ELAC, DACC, PURB, FIEF, YDIV, SECG, RLPB, YAAA, YKGE, YBIS, C4081,
MODA, GLPC, CLPS, YQJA, C2169, YBGC, C1990, YOAE, Z4106, DINJ, YJEB, FOLC, DICC, RPE, RNHB, C1091, YIDA, PHNJ, FEPB, RFE, YDHI, SULA, RIBE, AASDHPPT, CYOB,
ARCA, MAPK8IP3, BTUC, TOPA, RECJ, DCD, TNFRSF10C, C2108, CHAA, UIDC, SDHC, RPLI, YCHS, YHCM, YAEM, BSSS, RPSP, YDGB, RECC, C0903, YGGC, YNCA, FTSN, Z2357, YJIE,
YHCB, PLDB, NUDC, TPH1, IPK, YHBY, SEQA, CYTR, SRMB, RSUA, YBAN, APPA, C2347, YGJO, YFHC, Z1796, PRMB, YHET, HOLC, WECC, PTSI, YDHV, CSGG, C0820, YCHA,
LIPA, AHPF, HIPB, C1870, GLTF, INTZ, ACTA1, NRDD, Z3843, RPMC, C3140, RBKS, YJFG, Z3097, YBBL, YHEU, GPMM, FIMA, YEDJ, YFGE, YDFZ, ADHC, YJGD, XSEB, ECS1593,
MRDA, TLDD, C1671, TYRS, YRBA, SANA, YCDC, YIIR, YJJK, YEGQ, OMPX, YOBD, UNG, YIHK, Z1345, GATB, SPEG, YDHP, SUGE, MGLB, SPR, C3194, GLMS, LEXA, FLIS,
FADR, Z2071, YQJK, YNFH, APAG, TATD, ATP5IF1, YEAD, PRIB, Z2187, YEAA, TRXC, PYKA, ICLR, GREB, YTFP, YGJU, GLPT, RNHA, NARL, YHJK, FABZ, YFBS, VALS, YEAE,
YGGS, YIFE, YFIR, YGAH
